CPC016 HT29 6H-cyclosporine-10.0
Homo sapiens, Enrichr library LINCS L1000 Chem Pert

Set type: genes differentially expressed after treatment with a drug or compound
Resource: https://clue.io/

Up-regulated or higher (43):
ABCG1, ABL1, ACSF2, ACTN2, ADH5, AGPAT5, AKR1C2, ARHGAP33, ATP11B, BATF, C5, CACYBP, CBFA2T2, CCDC144A, CCL25, CEP104, CLEC7A, CNTN1, CPS1, CTSB, DGLUCY, DLGAP4, DNMT3L, DSG2, EIF5A,
EP400, GADD45A, HBB, HLA-B, IL22RA1, MAIP1, MDN1, NAXD, NOTCH1, PHGDH, PLS1, POLE2, PRKAG2, PSG3, RFX1, SLC29A1, SLC3A2, TPM1

Down-regulated or lower (6):
- ALX3 (ALX homeobox 3)
- ITGA2B (integrin subunit alpha 2b)
- GATA3 (GATA binding protein 3)
- LMX1B (LIM homeobox transcription factor 1 beta)
- KRT31 (keratin 31)
- CASP1 (caspase 1)
